# CPC013 VCAP 24H-BRD-A81530502-10.0

Organism: Homo sapiens
Source: Enrichr library LINCS L1000 Chem Pert
Set type: genes differentially expressed after treatment with a drug or compound
Resource: https://clue.io/

Up-regulated or higher (175):
APLNR WASHC3 MACF1 AKT1 CACYBP SPAG7 HTR5A GHR C5 SORBS3 PODXL PKLR CEP72 LHX1 AKR1C3 REEP4 BAP1 CDHR1 NALF2 DPF2 GUF1 PLCE1 IQGAP1 CLU GRN
BCL10 BCLAF1 TDRD3 CALU MNAT1 P2RY14 GNAQ CDC14A HEMK1 ASCL1 HMGCS1 GNB5 DTNA NOX4 NUP85 RETREG2 ALDOB ANP32A AK2 IL6ST RSU1 JUN CBLL1 ATP13A3 NPR2
CASP6 IGFBP1 FLJ42627 RRP8 CD55 PTN PIGB DNAJC9 COPZ2 ASMT H3C11 ASRGL1 DCAF10 BCKDK SLC22A1 PPARG ETF1 HAVCR1 DAG1 ASIC2 AVEN PPP1R14B AASS APOE HEXA
NAXD GOLGA2 DBF4 RPA1 GRIK1 NKAPD1 DNAJC6 CCHCR1 FGA PLXDC1 ALOX5AP APPBP2 TMEM230 NQO2 EDA2R ADH5 CASKIN2 TCP11L1 SNCA CEP68 ARHGEF3 GRID2 RBCK1 PAX8 KCND3
NRF1 P2RY2 SOX11 IDH3A MIA2 SSTR3 PKP3 ATG9A NFKBIA TANK ANKRA2 PLS1 CDKN2D MPC2 CTTN EHD2 ENPP1 EXOG CA12 PCDH1 HOMER2 CDC14B ARHGAP35 BABAM2 PRPH
DHX9 LGALS4 SLC3A2 SIKE1 NOTCH1 CPA2 ABCF3 NPEPL1 DIPK2B RNF19A ERLIN1 ABCA4 COPE SPPL2B BMP1 IDH2 CDC45 CREB3L1 RBM15B CD84 AURKA UTP25 PTGDR DNAH6 CRY2
ABCD3 POLR3G ENSA CDK2 JAK3 CCDC25 EDDM3B COX7C LHCGR SLC2A6 TSEN2 CYP4F11 PLXNA1 RGS5 CSHL1 ACO2 STX1A CHRDL1 DCAF11 ASB4 DSC2 TRIM13 RPL18 RFPL2 RREB1

Down-regulated or lower (76):
- ACOT7 (acyl-CoA thioesterase 7)
- ACTB (actin beta)
- AKAP9 (A-kinase anchoring protein 9)
- ANKRD36BP2 (ankyrin repeat domain 36B pseudogene 2)
- ANXA2P3 (annexin A2 pseudogene 3)
- ARFGEF1 (ARF guanine nucleotide exchange factor 1)
- ARHGDIB (Rho GDP dissociation inhibitor beta)
- BAD (BCL2 associated agonist of cell death)
- BCKDHB (branched chain keto acid dehydrogenase E1 subunit beta)
- BCL2A1 (BCL2 related protein A1)
- BTN3A1 (butyrophilin subfamily 3 member A1)
- C2CD2 (C2 calcium dependent domain containing 2)
- CALM3 (calmodulin 3)
- CCDC85B (coiled-coil domain containing 85B)
- CD14 (CD14 molecule)
- CD84 (CD84 molecule)
- CD86 (CD86 molecule)
- CDH4 (cadherin 4)
- CENPQ (centromere protein Q)
- CETN3 (centrin 3)
- CHIC2 (cysteine rich hydrophobic domain 2)
- CIB2 (calcium and integrin binding family member 2)
- CLIC4 (CLIC family member 4)
- CNIH1 (cornichon family member 1)
- DICER1 (dicer 1, ribonuclease III)
- DOK1 (docking protein 1)
- DSP (desmoplakin)
- EFCAB14 (EF-hand calcium binding domain 14)
- EGLN1 (egl-9 family hypoxia inducible factor 1)
- ELK4 (ETS transcription factor ELK4)
- EPB41L1 (erythrocyte membrane protein band 4.1 like 1)
- FBN1 (fibrillin 1)
- FKBP4 (FKBP prolyl isomerase 4)
- FRMPD4 (FERM and PDZ domain containing 4)
- GNA11 (G protein subunit alpha 11)
- GPATCH3 (G-patch domain containing 3)
- GRK3 (G protein-coupled receptor kinase 3)
- H1-10 (H1.10 linker histone)
- HNRNPL (heterogeneous nuclear ribonucleoprotein L)
- HPGDS (hematopoietic prostaglandin D synthase)
- IFFO1 (intermediate filament family orphan 1)
- IGFALS (insulin like growth factor binding protein acid labile subunit)
- IPO7 (importin 7)
- KAZALD1 (Kazal type serine peptidase inhibitor domain 1)
- KCNK15 (potassium two pore domain channel subfamily K member 15)
- LILRB3 (leukocyte immunoglobulin like receptor B3)
- LOC644450
- MBNL2 (muscleblind like splicing regulator 2)
- MFNG (MFNG O-fucosylpeptide 3-beta-N-acetylglucosaminyltransferase)
- MYL9 (myosin light chain 9)
- NIBAN1 (niban apoptosis regulator 1)
- NPC1 (NPC intracellular cholesterol transporter 1)
- NR0B2 (nuclear receptor subfamily 0 group B member 2)
- NR4A2 (nuclear receptor subfamily 4 group A member 2)
- NRG1 (neuregulin 1)
- NUS1P3 (NUS1 pseudogene 3)
- ODR4 (odr-4 GPCR localization factor homolog)
- OXCT1 (3-oxoacid CoA-transferase 1)
- P4HA2 (prolyl 4-hydroxylase subunit alpha 2)
- PAICS (phosphoribosylaminoimidazole carboxylase and phosphoribosylaminoimidazolesuccinocarboxamide synthase)
- PRAMEF11 (PRAME family member 11)
- PRAMEF12 (PRAME family member 12)
- PRR16 (proline rich 16)
- PSMG1 (proteasome assembly chaperone 1)
- PTPN14 (protein tyrosine phosphatase non-receptor type 14)
- RAB4A (RAB4A, member RAS oncogene family)
- RECK (reversion inducing cysteine rich protein with kazal motifs)
- SHTN1 (shootin 1)
- SMNDC1 (survival motor neuron domain containing 1)
- TBC1D15 (TBC1 domain family member 15)
- TIMM17B (translocase of inner mitochondrial membrane 17B)
- TMEM242 (transmembrane protein 242)
- TPD52L2 (TPD52 like 2)
- ZMYM2 (zinc finger MYM-type containing 2)
- ZNF148 (zinc finger protein 148)
- ZNF862 (zinc finger protein 862)
